Organism: Homo sapiens
Source: Enrichr library Drug Perturbations from GEO 2014
Set type: genes differentially expressed after treatment with a drug or compound
Resource: http://www.ncbi.nlm.nih.gov/geo/

Up-regulated or higher (24):
- SNORA60 (small nucleolar RNA, H/ACA box 60)
- OR5M10 (olfactory receptor family 5 subfamily M member 10)
- GAS5 (growth arrest specific 5)
- SNORD12C (small nucleolar RNA, C/D box 12C)
- SNORD28 (small nucleolar RNA, C/D box 28)
- SNORA14B (small nucleolar RNA, H/ACA box 14B)
- PP12719
- SNORA33 (small nucleolar RNA, H/ACA box 33)
- FAM99A (family with sequence similarity 99 member A)
- SNHG1 (small nucleolar RNA host gene 1)
- SNORA28 (small nucleolar RNA, H/ACA box 28)
- LIMD1-AS1 (LIMD1 antisense RNA 1)
- SCARNA9L (small Cajal body-specific RNA 9 like)
- TPPP3 (tubulin polymerization promoting protein family member 3)
- TMEM176B (transmembrane protein 176B)
- SNORD1C (small nucleolar RNA, C/D box 1C)
- ARL4A (ARF like GTPase 4A)
- KRT73 (keratin 73)
- AIM2 (absent in melanoma 2)
- SNORD35A (small nucleolar RNA, C/D box 35A)
- SNORA9 (small nucleolar RNA, H/ACA box 9)
- SNORD52 (small nucleolar RNA, C/D box 52)
- SNORD58A (small nucleolar RNA, C/D box 58A)
- SNORD30 (small nucleolar RNA, C/D box 30)

Down-regulated or lower (176):
ANPEP, SMOX, RHOBTB1, USP41P, PF4V1, G0S2, DEFA1B, VEPH1, RPS4Y1, TREM1, SNCA, ALAS2, USP9Y, CD38, MMD, SH3BGRL2, PF4, EYS, ITGA2B, MME, BPI, ALOX12, EGR2, FAM177B, LTBP1,
H2BC12, DAB2, PDLIM1, TMEM40, AQP9, ELOVL7, DEFA4, GMPR, SH2D1B, DDX3Y, STEAP1, NAMPT, UTS2, CEACAM8, ZNF385D, RAB27B, VWA5A, CX3CR1, RGS18, TAX1BP3, MFSD2B, KLRF1, XCL1, XAGE-4, H2BC11,
MYL9, HGD, FHL1, PDE3A, PDE5A, PRF1, CTDSPL, RFC1, KDM5D, C1orf198, IL1R2, S100A12, MMP9, CLU, CEACAM6, LCN2, TXLNGY, SPARC, SPX, GP1BA, TUBB1, STEAP1B, ZNF846, SELP, CA1,
PPBP, ARHGAP11B, SH3TC2, ITGB3, LGALSL, H3C10, PGRMC1, CMTM5, CAVIN2, MIR21, GZMA, LOC389834, PTGS1, IFIT1, SIGLEC1, VCL, CA2, CTSG, ERVH-6, MPIG6B, OR2T27, DNM3, MPL, CLEC1B, MMRN1,
RSAD2, NEXN, ABCA13, LOC100233156, JAM3, SOD2, CENPK, KRT23, MAP3K7CL, CCL2, IGSF9B, FLJ45825, HP, ELANE, S100P, STEAP4, GCSAML, CLEC4E, CYP1B1, S100A9, PROS1, TMTC1, IFIT3, P2RY12, ZNF185,
MGAM, GNG11, SERPINB10, ABLIM3, OLR1, CXCL10, MXD1, FAXDC2, PRKAR2B, UTY, NRG1, TREML1, EIF1AY, GNAZ, ASAP2, IL1B, PTGS2, H2BC21, MPO, SOCS3, SEPT5-GP1BB, F13A1, RNASE3, ITGB5, ZFP57,
LCE2C, RNF157, PLOD2, CTTN, XK, EGF, CHI3L1, FFAR2, RGS1, CYP4F3, NRGN, LOX, GUCY1B1, CCL3, TNFRSF10C, ENKUR, BEND2, SLED1, PKHD1L1, BCORP1, PLBD1, PDGFD, MAFIP, FPR3, CXCR2,
CXCR1

Gene set: tocilizumab homo sapiens gpl6244 gse25160 chdir
Study: GSE25160
